Experiment: MAF OE MACROPHAGE HUMAN GSE98368 RNASEQ DOWN
Species: Homo sapiens
Database: ChEA3 benchmark signatures
Content: genes that go down after a single transcription factor is knocked out, knocked down or overexpressed (GEO study)

Genes (33):
A2M, ADAM9, ADAMDEC1, AHNAK, ATP6AP2, CD74, CLEC5A, CXCL5, CYBB, F13A1, FN1, GASK1B, GPNMB, GSN, HLA-DPB1, HLA-DRA, HLA-DRB1, HSP90B1, ITGB2, LYZ, MMP9, MRC1, MT-ATP6, MT-CO3, MT1G,
NRP1, PCDHB16, PTMA, S100A4, SAMHD1, STAB1, TGFBI, TMSB4X
